Gene set: DUXA
Species: Homo sapiens
Database: Harmonizome dataset CM4AI KOLF21J CRISPRi Gene Perturbation Atlas
Set type: gene perturbation
Association: gene-gene perturbation associations by differential expression of gene A following perturbation of gene B
Measurement: gene expression by RNA-seq

Increased expression (239):
SLC22A25, GPR55, FBXL8, IGFL2, SPINK6, TXNDC8, ADRB2, PRSS41, PCDHB4, PCDHB1, PGBDF, CASP8, SLC6A1, ABCC9, CATSPER3, CDX2, ELAVL4, GRXCR1, FPR3, COL19A1, NTRK1, SRL, NDRG1, COX4I2, IL4I1,
RIMBP2, SLC25A41, SHC2, MDFIC, C1orf141, HCRTR1, KCNE1, FABP12, SPINK13, B3GNT3, B3GNT6, CORO6, ADH6, CAPS, OR52E8, MYOM3, LRRC56, MTTP, PAX5, SLC15A5, ARHGAP30, CD300A, XCL2, ASB18, ASB12,
TNFSF10, MYOM2, PGBD4, C10orf67, CFAP144, PLAAT4, CPHXL2, ANGPTL8, H1-6, GNGT2, ERVW-1, OR10H1, CCER2, SCEL, ALX4, GOLGA6L10, LORICRIN, DNAI7, PPIAL4H, KIF1C-AS1, SRARP, H3C13, MINDY4B, MYMK, IQCN,
NDUFAF8, CFAP100, CALHM5, CCN6, AHNAK2, TSEN2, C9orf43, GDF9, TIMD4, IL1R2, MTMR11, CDKN2A, CCR8, CCR4, PRRT4, MYH13, BHLHA9, IL5, NPIPB7, ABCB11, FAM220A, TBC1D3L, MUSTN1, PROX2, XKR3,
FAM228A, HTR3E, FBXO22, LRRN4CL, LTF, PCDHGC3, TMEM235, MLC1, AKR1B15, ABCG8, GAGE10, ERICH6, GSTT2B, GOLGA6C, MEFV, POU2AF1, RSPH10B, C2CD4B, SEMG1, FNDC1, PIK3C2G, RSPH10B2, DDX4, EPO, PLGLB2,
ACKR2, IL12A, GABRD, NT5C1A, STAB1, CRHR1, LMOD2, HSD11B1, CYTH4, ORM1, POU4F1, C11orf42, PLA2G2C, DKK1, CLEC18B, ZNF835, OR52N1, B4GALNT1, SIGLEC11, P2RY10, KCNN4, ISL1, KCNC2, LRRK2, C20orf144,
IGF1, HLA-DQA2, CTXN2, AMH, OR52N5, CHTF8, TTC36, SLC22A4, PF4V1, SOST, GPAT2, SHBG, DDX53, FGF9, MMP10, CCDC87, PCDHGA11, RBP4, IRX5, PITX2, PSD2, FXYD3, C10orf90, FOXP3, FAM181B,
PGM5, TRAM1L1, NMUR2, OR14A16, ZAP70, TMPRSS12, BIN2, EVPL, APOL1, SHF, VCX, NRG4, PI15, RASGRP3, RAB11FIP2, IREB2, SEMA3F, NPDC1, SEZ6L, PTPN22, MRE11, RTF2, MEF2B, KCTD20, BCO1,
GNG8, TRIM28, ZNF529, VIPAS39, PTPRK, NUDT16, NFYA, SH3RF2, INTS9, SERINC2, LRRTM1, PTGR3, CDK3, SGSM1, SMCO4, CERS6, COMMD8, XYLT1, PMM2, ANOS1, JADE1, HELLS, CYTH2, CTCFL, RNASEH2B,
ESRRG, ZCCHC14, RAPGEF3, DCDC1, SVIP, RAP1B, EI24, TTLL1, ZNF214, PEX10, KIF1B, ZNF641, CASP3, RPL37A

Decreased expression (101):
- LRG1 (leucine rich alpha-2-glycoprotein 1)
- ST8SIA3 (ST8 alpha-N-acetyl-neuraminide alpha-2,8-sialyltransferase 3)
- ZNF575 (zinc finger protein 575)
- TIFA (TRAF interacting protein with forkhead associated domain)
- CARD6 (caspase recruitment domain family member 6)
- ALDH1L1 (aldehyde dehydrogenase 1 family member L1)
- OAF (out at first homolog)
- PPP2CA (protein phosphatase 2 catalytic subunit alpha)
- IL1R1 (interleukin 1 receptor type 1)
- ZNF396 (zinc finger protein 396)
- OTX1 (orthodenticle homeobox 1)
- CD22 (CD22 molecule)
- SFXN3 (sideroflexin 3)
- SOX10 (SRY-box transcription factor 10)
- STOML1 (stomatin like 1)
- HPCAL4 (hippocalcin like 4)
- MYL5 (myosin light chain 5)
- SNAI2 (snail family transcriptional repressor 2)
- PARP3 (poly(ADP-ribose) polymerase family member 3)
- COL7A1 (collagen type VII alpha 1 chain)
- FBXO28 (F-box protein 28)
- CALHM1 (calcium homeostasis modulator 1)
- SCNN1B (sodium channel epithelial 1 subunit beta)
- NFYC (nuclear transcription factor Y subunit gamma)
- MTRFR (mitochondrial translation release factor in rescue)
- VWA3A (von Willebrand factor A domain containing 3A)
- TUFT1 (tuftelin 1)
- INSL3 (insulin like 3)
- ADRA2A (adrenoceptor alpha 2A)
- TMEM255A (transmembrane protein 255A)
- BHLHA15 (basic helix-loop-helix family member a15)
- PVALEF (parvalbumin like EF-hand containing)
- KCND1 (potassium voltage-gated channel subfamily D member 1)
- GARIN2 (golgi associated RAB2 interactor family member 2)
- SSPN (sarcospan)
- NDUFAF7 (NADH:ubiquinone oxidoreductase complex assembly factor 7)
- MSI2 (musashi RNA binding protein 2)
- CORT (cortistatin)
- DYNC2I1 (dynein 2 intermediate chain 1)
- GALNT9 (polypeptide N-acetylgalactosaminyltransferase 9)
- KLC3 (kinesin light chain 3)
- GDPD5 (glycerophosphodiester phosphodiesterase domain containing 5)
- ACOT1 (acyl-CoA thioesterase 1)
- ZNF25 (zinc finger protein 25)
- ABI3 (ABI family member 3)
- SMARCA2 (SWI/SNF related BAF chromatin remodeling complex subunit ATPase 2)
- NF1 (neurofibromin 1)
- SPTAN1 (spectrin alpha, non-erythrocytic 1)
- ITGB5 (integrin subunit beta 5)
- PIGA (phosphatidylinositol glycan anchor biosynthesis class A)
- TPT1 (tumor protein, translationally-controlled 1)
- SGMS1 (sphingomyelin synthase 1)
- GPX4 (glutathione peroxidase 4)
- OAT (ornithine aminotransferase)
- QRICH1 (glutamine rich 1)
- C19orf12 (chromosome 19 open reading frame 12)
- KLK8 (kallikrein related peptidase 8)
- ZSCAN30 (zinc finger and SCAN domain containing 30)
- ARPP19 (cAMP regulated phosphoprotein 19)
- MRPS33 (mitochondrial ribosomal protein S33)
- MATK (megakaryocyte-associated tyrosine kinase)
- HPSE2 (heparanase 2 (inactive))
- THBS2 (thrombospondin 2)
- SAP18 (Sin3A associated protein 18)
- PNMA8B (PNMA family member 8B)
- DNAJB6 (DnaJ heat shock protein family (Hsp40) member B6)
- FICD (FIC domain protein adenylyltransferase)
- PLIN3 (perilipin 3)
- MATN3 (matrilin 3)
- CHODL (chondrolectin)
- MRPL52 (mitochondrial ribosomal protein L52)
- WDR83 (WD repeat domain 83)
- TBC1D30 (TBC1 domain family member 30)
- KLHL14 (kelch like family member 14)
- RNASET2 (ribonuclease T2)
- CNIH1 (cornichon family member 1)
- TOB2 (transducer of ERBB2, 2)
- POLR3K (RNA polymerase III subunit K)
- PHC2 (polyhomeotic homolog 2)
- PPP1R37 (protein phosphatase 1 regulatory subunit 37)
- PIGU (phosphatidylinositol glycan anchor biosynthesis class U)
- CHORDC1 (cysteine and histidine rich domain containing 1)
- SHISA4 (shisa family member 4)
- MAN2A2 (mannosidase alpha class 2A member 2)
- IDNK (IDNK gluconokinase)
- RTTN (rotatin)
- CEP19 (centrosomal protein 19)
- OSMR (oncostatin M receptor)
- PPIC (peptidylprolyl isomerase C)
- CDC20 (cell division cycle 20)
- NOP56 (NOP56 ribonucleoprotein)
- ACOX1 (acyl-CoA oxidase 1)
- ABCD3 (ATP binding cassette subfamily D member 3)
- CROCC (ciliary rootlet coiled-coil, rootletin)
- EIF1AD (eukaryotic translation initiation factor 1A domain containing)
- NCS1 (neuronal calcium sensor 1)
- TSSK3 (testis specific serine kinase 3)
- NECAB2 (N-terminal EF-hand calcium binding protein 2)
- POLH (DNA polymerase eta)
- POR (cytochrome p450 oxidoreductase)
- STMP1 (short transmembrane mitochondrial protein 1)
